# Propanoic-Acid

Organism: Homo sapiens
Source: Enrichr library LINCS L1000 Chem Pert Consensus Sigs
Set type: genes differentially expressed after treatment with a drug or compound
Resource: https://maayanlab.cloud/sigcom-lincs/#/Download

Up-regulated or higher (248):
NID2, CSGALNACT1, HEATR1, SNRNP70, TMCC1, TUBD1, EIF1AY, BASP1, ATP5PD, TMED9, TATDN2, IL10RA, SEMA6A, PLN, NETO2, COX6B1, SPINK2, LTF, UGP2, FSD1, SFRP1, SEL1L3, GNPTAB, SERPINB7, PAX6,
GOLGA8A, RAB31, NPY1R, SUN2, DIPK1A, ENPEP, SERPINA3, SLC46A3, CPM, LXN, CAST, PRPSAP1, VAMP1, ZBTB38, BMI1, NREP, TF, TCF4, TMEM47, DHRS2, CDKN1B, S100A8, RASSF2, KLHL23, EMC3,
EFNA1, SELPLG, HMGCS1, PIEZO1, ACLY, PRDX1, CEACAM6, ACAA2, CCDC47, TRAPPC6A, YPEL5, DIO2, ZMYM2, CCL2, LTB, PCDH9, CXCL6, HIP1, SMARCD2, SPIN1, L1TD1, CRK, BRIP1, ACKR3, MN1,
SLC4A4, CTSW, CPB2, SRSF1, PDE4B, EPHA3, CANT1, STOM, ANP32A, TPM2, ZFC3H1, CFB, ACTG2, OS9, CHIC2, GLTP, S100A7, FHL1, CST1, CXCL8, MAPKAPK2, TYRP1, SRPRB, SERPINE2, RPS27L,
F3, CEMIP2, CITED2, FASN, RAB5B, LYPD3, GTPBP8, TYROBP, ERBB2, PIP, KMO, EIF5A, SLC6A14, CRABP1, RFNG, MAB21L1, APPBP2, KLHDC2, PTPRZ1, PAK1, S100P, ATP5MC2, GZMA, TNFAIP6, ZNF189,
A2M, CCR5, EFEMP1, RBPMS, PAIP2B, ISG20L2, ZEB2, FKBP11, GLUL, GLIPR1, OSMR, USP9Y, EDIL3, S100A9, PBX1, MPZL2, KRT17, MAPK1IP1L, FAM169A, BCAS1, SHB, PROM1, CXADR, HILPDA, TAGLN2,
CES1, CCL5, PSCA, VASH1, RARRES1, SCGB2A2, ABCA8, BST2, ELK3, BEX4, TMEM160, HSPB8, CSPG5, SLC1A1, OPN3, POLR2I, TGFB1, ATP1A2, HGF, FLT1, PDZD2, SHC1, KCNJ2, CXCL1, SERPINB2,
OXTR, RASGRP1, WFDC1, PTPRD, WWC2, CRIM1, TBCA, MRPS12, SEMA4C, IL7R, DDX3Y, ARAP2, CCND2, KDELR1, BEX1, MDFIC, GNAS, TFPI2, MRPS30, MRPS16, NUP85, MYH11, KCNJ16, SORBS1, KDM5D,
TSPYL5, COXFA4, CERS2, CELF2, STK39, SCD, NPRL2, ABCC3, TUBB6, RUNX1, ABLIM1, PLCB4, NFIB, TCIM, BMP2, EMP3, CARD8, PI3, ALDH1A3, NPPB, F2R, ARRB2, RPL36AL, ARHGAP15, NKG7,
OGFOD1, CDK13, OXR1, MAP4K4, PSTPIP2, CD52, CDC42SE1, CAV1, SLC12A2, MTA1, RPS6KA1, AQP3, HS3ST3A1, VKORC1, PRRG4, HSPA2, HOPX, USP46, CP, NHERF1, S100A14, IKZF1, ZBTB20

Down-regulated or lower (247):
EPHX2, TMPRSS3, COPS7A, ARG2, TES, SLC2A1, OAT, SLC39A4, CADM1, HEBP1, COL6A3, KIF5C, LAPTM4B, FTH1, EMX2, NPY, PNKP, SCAND1, GADD45B, PLEKHB2, SCN3A, ELN, KRT81, HOOK2, REV3L,
DFFA, HSF2, LAMP5, CKB, KLK8, CA2, PARVA, EGFL6, ANK2, TESK1, GPNMB, ACP5, CHGB, SCG5, TPD52L1, CDK1, SMAD1, CCNB1, RNF43, DCLK1, ICAM2, ITGA6, SIK1, ALDH2, CHAC1,
GULP1, ST14, SST, PHGDH, FAM3C, NAGLU, ROR1, PFKM, SNX7, NUPR1, ASAP2, NPDC1, SOX17, FUCA1, SLBP, PERP, PAK6, PLCB1, CPNE1, RLN1, CTNND1, SLC7A11, QPCT, CDC25B, COLEC12,
DDIT4, COMP, EYA1, EYA2, PIR, EPCAM, CDH1, PRELP, ESR1, TSPAN7, POPDC3, CD9, SIGIRR, TOMM34, CDKN2C, SRGN, NT5E, IGFBP6, LUM, EFNB2, PLEKHB1, SOX9, IFRD1, SCGB2A1, DOP1A,
CEMIP, CTSH, COL3A1, STUB1, HLA-B, WEE1, PDIA5, MXRA5, HMGB2, MYOF, SCML1, MMP7, ZNF423, FKBP9, PLPP3, RGS3, TSC2, ISLR, DLK1, SIRT3, RCAN1, CD44, ATP6V1H, TRMT11, SPP1,
COL6A2, COL6A1, KCTD12, ZNF706, TACC2, PDGFRL, CTSK, LGR5, GPR88, RGS20, ATP6V0E2, MX1, OLFML2B, ATF3, TCEA1, CCND1, CXCL10, TAC1, CHST1, GDF15, ITM2C, SELENOP, ALAS2, EMP1, GEM,
TBPL1, LSM5, ZFAND1, WT1, SOX13, DDIT3, SFRP4, MBP, GNA11, TRAF3IP2, MMP12, ALDH4A1, CCN3, VDR, PLSCR4, PLPP1, GHR, ARFGEF2, HOXB7, MUC16, RIMBP2, FABP4, PUF60, SC5D, HBD,
SDCBP, PCP4, GALNT3, SPON2, GMPR, IFI27, MSX1, NLRP2, PRSS3, IRF7, RAI2, NEDD9, ENO2, GAS6, PYGB, LONP1, NMNAT2, HCFC1R1, CXCL12, VIL1, AHNAK2, CD74, ASCL1, ESRP1, LRRC15,
BIK, AKR1C3, TARBP1, PAX8, ATP6V1B2, CDC20, TSPAN4, PHLDA2, LYPD1, CKS2, PENK, SCRIB, EPHX1, RHOH, OLFML3, SLC4A1, PTS, HOXB6, SMC1A, STC2, DSP, DTL, TOR3A, PSMB8, ID4,
VAT1, ACOT7, MFAP5, ADAMTS2, PODXL, PLAT, GNMT, BANK1, RRS1, ANO1, WFDC2, RAI14, ENPP2, OLFML1, VCAM1, ELF3, RBP4, KCNN2, ACVR1B, SCG2, ZNF586, PDE2A
